BCLAF1 (DataSet_02_142)
Homo sapiens, KnockTF

Method: differential expression after knockdown or knockout of a transcription factor or cofactor; direction is not given

Most changed genes, in the source's order (500):
IL7R, APOC4, SHD, GCKR, GFPT2, FBXO15, HSPA12A, REPS2, LOC100268168, SNORD22, ANO2, SDK1, MPO, NLRC5, PGLYRP4, RAPGEF4, ADCY4, FHIP1A, FMN1, COL20A1, ITIH3, HTRA3, PKD1L1, CNGB3, GOLGA6A,
CES4A, H2AC19, C1orf21, EML1, RUNX1T1, PROM2, EFCAB5, SH2D4B, VIPR1, PRKCE, ST6GALNAC2, KCND2, PDE6G, PPP3CA-DT, NSG2, CAPN8, FAM151B, UBASH3B, ZC3H11D, LOC100131347, SNORA40, MEI1, TTC39C, ARHGEF10L, CALD1,
DNAH2, ZNF682, N4BP2L1, CILP2, RPGRIP1, SLC5A1, PPP2R2B, ERG, NKPD1, KCNH8, TSPAN15, PCDHGB5, MMP23B, SOHLH1, TAS1R1, NFAM1, KRT79, CT47B1, H3C13, DUOX1, ANKRD30A, CFAP299, B3GNT6, PGC, CCNI2,
TCL1A, RASL10A, ELF3, ITK, ARTN, PTPRE, CRB1, CRIM1, CNTNAP2, PRTN3, DEFB124, PRSS30P, CPA2, ADAP2, DOCK10, FOXD3, LOC100132215, TG, LYNX1, ARHGEF35, CCDC154, GNAO1, ITGB4, IL11, CAPN5,
ITGA6, NR4A3, NTRK3, HUNK, SULT1C2, POPDC2, RAB43, BIRC7, SH3PXD2B, TSHZ3, SPDEF, SYT1, ADCY2, FRMD4B, SARDH, PNOC, IER5L, DMKN, CCDC85A, MOXD1, WFS1, RASGRF2, CABLES1, TMEM184A, PLAAT5,
KRT78, GPR4, TPRXL, KCNJ12, MBP, RPLP0P2, SAXO5, IL5, CEBPE, ITGAL, PKD2L1, NCAM1, MYO1A, ACOT2, NMRAL2P, F2RL2, C2orf78, ZNF556, SOX13, SAMD14, DNM1P35, CLUL1, CCDC85B, GPC1, ENAH,
COL6A2, ARAP2, ZFHX2, AMIGO3, LRRC4B, RTN4R, CLDND2, VCAN, ANK2, PLPP3, SLC18A2, MYL11, CACNB4, LOC440700, NAPSB, SLC60A1, ROCK1P1, ZNF837, GRIN1, IGSF9B, RPH3A, CNTN3, PRDM16, CXADR, CGB2,
SP5, DDX43, FGF23, ABTB2, CATSPERE, SHANK1, OLAH, PLA2G2C, SLC4A8, OR2T8, DLGAP3, CDO1, PGM5, EXD1, SCGN, SYTL3, GHRL, SPSB1, PLCXD2, MATN2, LY75, COL5A3, OTOF, SIPA1L2, BTN1A1,
PARVG, TMEM47, IGF2, GIMAP8, GREM2, RTKN2, ST6GALNAC3, GPR173, SBK1, KIAA1671, PCDHGA9, GPR179, FABP6, ICOSLG, NPDC1, MTTP, CTSW, CEND1, MGAT5B, SKAP1, ADRA2C, ITGA3, AKAP13, UPK1B, EPO,
BAIAP2L2, LTBP2, ANKRD6, TNC, ADAM28, TPO, GATA4, PPP1R3A, ASCL2, LIAT1, ANKRD35, TSSK6, C19orf38, LEMD1, STPG4, CYTH4, HES2, AADAT, SFRP5, LBP, FGD2, KRT2, SLIT1, L1CAM, LRRC24,
GALNT3, LRAT, ATAD3C, NOXA1, GAL3ST1, SLC38A3, SLC7A5P1, PRSS45P, CNIH3, HLF, SCARNA2, SOAT2, CLEC3B, PIWIL2, KLF7, MT1G, ABCC2, TMEM40, MYO3A, SUSD2, KLC3, HAS1, RGS9, TANC1, XPNPEP2,
TTLL9, CHRM3, UACA, HMGA2, TMEM169, KRT15, DSEL, HEG1, HES7, SPATA21, IDO2, POU5F2, SLC67A1-AS, LHX1, FCGBP, BST1, MLC1, BICDL2, LDHD, SULT2B1, PITX3, FPR3, CYTIP, OSM, ITGAX,
IFFO1, LMTK1, FHL1, RTN4RL2, NPR3, MYO1B, MYBPC3, CAPN11, COL2A1, TNFRSF4, PRAG1, MYO15A, SLC38A8, ALG1L1P, CACNA1F, F12, FRZB, DYDC2, ABLIM1, ATP13A4, GDF1, PDE9A, CSDC2, NWD1, MGC16275,
DACH1, CD226, RPH3AL, ARHGEF17, HNF4A, TEKT3, GOLGA7B, SELENOV, ABCA9, LOC100130950, PKD1L2, BACE2, DNAH10, ABCG2, ABHD8, C11orf96, SCN8A, MME, PRUNE2, PLA2G2D, ZNF827, HAP1, CACNA1H, LTA, SCNN1D,
H2AC17, CLDN16, NCAN, DSC3, MGAM, SLAMF9, SYT13, ZFP2, NEDD9, REN, CDH1, AIM2, EPS8L3, CPE, CORIN, SCAND1, PLS3, HDC, JAG1, SGCE, ADAMTS10, TCEAL7, TMEM59L, DZIP1L, H2AC15,
LBX2, ZNF296, ATP9A, AQP6, SLC6A4, GPRC5D, APC2, DPPA4, MASP1, USP6, HEY2, KCNMB4, CHST5, SPTBN5, ZMYND15, SLC22A14, DCDC2, ROBO4, ABCA10, TMPRSS15, SLC1A7, MNDA, EN2, GEM, IRS1,
CC2D2B, ENTHD1, CSF1R, LDLRAD2, IL17REL, SBSN, SVIL, KIT, ZNF414, MYBL1, AHRR, PLPP5, HBQ1, LOC440173, IL32, RNASE4, IFI27L2, ZNHIT2, MYBPC2, KLHDC8A, CNGA1, PHLDA2, VAMP5, SEMA3G, MYH7B,
GRIN3B, STBD1, TEKT5, VSIG4, MZT2B, LRRC56, ETV7, ACTA2, IQSEC3, TEX14, THAP10, FAM3D, CLEC11A, SPOCK2, PAPPA2, LOC730102, CDHR2, KCNK2, POF1B, PDGFRB, ETV2, CES1, WDR64, SLC49A3, NDUFS7,
SYN1, ADAT3, LIN28A, GFAP, EPHX3, SLC16A6, HHLA2, CPN1, GDPD2, HSPB8, WDR88, GRIK1, BRSK2, ZFP57, SRCIN1, TEDC1, COL6A1, GFI1, ACRBP, ALDH3A2, FLT1, ADCY9, AHNAK2, CELF4, CGN,
MYH15, FGL1, ZNF596, CDH18, PLEKHN1, SLC4A4, EBI3, RNF112, NDST4, SAMD3, ZNF610, SSC5D, ABHD1, MYBPHL, PDLIM2, PLEKHA6, ANKRD33, PLB1, REEP1, LAT2, SPDYA, P4HTM, MIB2, QRICH2, FNDC5
